Gene set: Tetradotoxin Hippocampus 1 uM GSE67245
Species: Mus musculus
Database: Enrichr library RNA-Seq Disease Gene and Drug Signatures from GEO
Study: GSE67245
Set type: genes differentially expressed between conditions of a GEO RNA-seq study
Resource: http://www.ncbi.nlm.nih.gov/geo/

Up-regulated or higher (496):
Ro60, Pde1a, Camta1, Hmgn2, Tmem181a, Gpr139, Ccni, Mef2a, Myt1l, Scg3, Fam177a, Cpeb4, Clasp2, Oga, 5031439G07Rik, Ddx5, Rpsa-ps10, Trim2, Pabpc1, Atp6ap1, Eps15, Pgrmc1, Tbc1d14, Atxn7l3b, Hsbp1,
Actb, Clip3, Tfrc, Pcnp, Sh3bp5, Nme1, Rufy3, Sec22b, Rps3a1, Plxnc1, Tgfa, G3bp2, Pkia, Fam168a, mt-Nd1, Tub, Tmem47, Btbd8, Erhrt-ps, Ina, Rabgap1l, Scoc, Lmo4, Nek6, Itm2c,
Slc25a51, Rnf11, Miga1, Fnbp1l, Snap91, Tnks2, Appl1, Akr1a1, Pum2, Mllt11, Rpl7, Cfl2, Sh3bgrl, Eif4a2, Glud1, Caprin1, Cct2, Ppp2r5b, Mpc1, Gpx4, Dnm1l, Cab39, Hnrnpk, Ppp2ca, Prdx1,
mt-Nd2, Snrpn, Pik3r1, Cpe, Csnk1a1, Syt4, Igfbp3, Nuak1, Stard7, mt-Co3, Adcyap1r1, Cnr1, Camk2n1, Eif5, Rnf14, Tmed7, Gstm1, Syn1, Gm7336, Atp6v1d, Eif3e, Fam8a1, Kif3b, Rpl5, Gm7536,
Ppp2r1a, Ube2l3, Ywhah, Hnrnpa3, Psd3, Tmed2, Mdh1, Hsp90ab1, Rasl11b, Prkacb, Mmd, Smg1, Rpl6, Aqp4, Igfbp5, Dkk3, Gabra2, Acvr2a, Matr3, Rpl7a, Nme2, Gm10123, Arrdc3, Rab10, Mgat4b,
Itm2b, Fam171b, Capza2, Atp5f1c, Mapk8ip1, Cops2, Rps24, Smg7, Ube2b, Ube2j1, Pitpna, Reep5, Atp5pb, Canx, Plcxd2, Slc4a8, Tspan13, Ube2n, Hspa12a, Acsl3, Cyrib, Hsp90aa1, Usp46, Ap2m1-ps, Cd200,
Cadm2, Hdac2, Acox1, Enc1, Dbi, Luzp2, Ube3c, Tcea1, Stx7, Cxadr, Scn3b, Nptx1, Snx3, Usp22, Mical3, Prkar1b, Aff4, Plpp3, Crmp1, Shtn1, H3f3a, Prdx6, Strap, Cdc42, Mycl,
Mras, Mzt1, Rabep1, Azin1, Atad1, Zwint, Ubqln2, Kctd4, Hspa4, Coro2b, Bcl2l11, Pnpla8, Vps39, Map1lc3b, Akirin1, Slc1a4, Ttc3, Zfp706, Ppp1cb, Mtpn, Cdc50a, Aplp1, Atxn10, Samd14, Slc38a6,
Arhgef17, Ppp3ca, St8sia2, Rab30, Selenot, Cmpk1, Ubc, Micu3, Rps4x, Ankrd46, Ube2d3, Bzw1, Ywhaz, Rab6a, Mrfap1, Tpt1, Rpl22, Sox11, Bbs4, Ypel5, Spag9, Rala, Rps26, Hspd1, Tmem59,
Cdkn1b, Tacc2, Necap1, Slc16a1, Ptpn4, Wscd1, Frmpd4, Neurod2, Lrpap1, Cntn2, Kpna1, Cnih2, Qki, Gabra1, Serpine2, Arpp19, Pla2g7, Eif4a-ps4, Hmg20a, Mapre1, Ube2ql1, Rtn1, Ctsb, Zhx1, Pid1,
Pcmtd1, Dstn, Uchl1, Ptn, Arl1, Ubb-ps, Pea15a, Olig1, Tmem106b, Timp2, Skil, Trim23, Ssr3, Wsb2, Gnas, Pgam1, Nap1l1, Neto2, Mmd2, Tomm20, Atp5f1a, Vcp, Ndrg1, Eif1ax, Sbk1,
Mcf2l, Abi2, Rpsa, Dnm3, Eif4g2, Gpm6b, Ube2h, Pja2, Casp3, Spring1, Pten, Fth1, Arpc2, Znrf1, Klhdc2, Plk2, Znrf2, Ap1s2, Laptm4a, Eif3h, Eid1, Ttr, Ly6h, Glrb, Idh1,
Prnp, Rpl4, Prkab2, Tubb4b, Serpini1, Zbtb18, Acat1, Vdac3, Prkar2b, Elavl4, Rpl29, Actg1, Grm5, Stmn4, Enpp2, Txnip, Ube4a, Marcksl1, Cnot7, Ncoa4, Calm1, Ap2b1, Chl1, Gdap1, Gprasp1,
Gnb1, Ptp4a1, Hpcal4, Elk1, Cnn3, Sparcl1, Eno1, Rpl26, Atp6v1h, Gmfb, Tuba1b, Cx3cl1, Foxo3, Ctnnb1, Rps6-ps4, Paip2b, Irgq, Kctd12, Prag1, Prkag2, Opcml, Skp1, Kit, Rab5a, Slc1a3,
Ndrg4, Isca1, Mob4, Olfm1, Ywhab, Rps2, Tef, Cbx3, Sub1, Zfr, Me1, Hrk, Nras, GM20388, Spast, Tusc3, Arpc5, Rplp0, Rbfox2, Fyn, Pak1, Pcdhga8, Ppp3cb, Slc44a5, Pcsk1n,
Bend6, Hsp90b1, Maged1, Serinc1, Smim13, Bhlhe22, Rps15a, Ednrb, Shisal1, Plagl1, Smim10l1, Ndrg2, Marcks, Gm20716, Gng2, Cacybp, Ptpru, Eif1b, Fkbp1a, Syncrip, Rpl35rt, Sdcbp, Mapk1, Smim14, Ube4b,
Rac1, Gosr2, Bpnt2, Nptn, Stmn1, Ybx1, Lrrc4b, Gars1, Ssb, Hmgb1, Tpm3, Gm12918, Gde1, Npm1, Atp6ap2, Ppp2r5c, Arf4, Csde1, Gdi2, Pdcd4, Eloc, H3f3b, Emc3, Sumo2, Ubqln1,
Xpr1, Uqcrc2, Bace1, Ube2d2a, Gfap, Rab2a, Ccng1, Ulk2, Tmem33, Tollip, Celf4, Prkar1a, Mmp24, Sox4, Gpm6a, Klhl7, Ociad1, Jund, Reps2, Evi5l, Ndufv2, Clu, Ptbp2, Itfg1, Picalm,
Dner, mt-Nd3, Hmgcs1, Ulk1, Syt11, Lypd1, Lin7c, Pdia3, Hspa8, Eif5a, Ralgps2, Mef2c, Rtn3, Cd24a, Tuba1a, Eef1a1, Ube2v2, Cdk5r1, Arl6ip1, Ppp3r1, Calm2, Ormdl3, Klhl24, Rtn4, Arl8b,
St8sia3, Sh3bp1, Slc25a44, Ttl, Rab12, Rab11a, Kifap3, Atg12, Sphkap, Morf4l1, Stmn2, Srsf3, Ids, Vps35, Rps12-ps3, Ftl1, Jun, Pgm2l1, Ywhaq, Crk, Gmps

Down-regulated or lower (496):
Hdac5, Atp5mc3, Acat2, Arf3, Kcnq3, Mtcl3, Gprin1, Hk1, Sema6a, Traf3, Kmt2a, Celsr3, Socs7, Atp2b1, Nsf, Scd1, Efr3b, Rplp2, Dhcr24, Arhgap21, Zswim8, Syngr1, Slc12a5, Son, Grin2b,
Kidins220, Sipa1l1, Galnt2, Eif4a1, Sparc, Maz, Map1lc3a, Brinp1, Prkce, Larp1, Abca2, Cplx1, Klf7, Eif4g1, Rasl10b, Stxbp1, Vamp2, Wnk1, Tanc2, Nmnat2, Gpr26, Ankrd52, Pde4dip, Lhfpl4, Snhg11,
Glul, Atp2a2, Zfp609, Ylpm1, Ptprz1, Eif3a, Cnksr2, Wwc1, Mapk8, Ncor1, Rplp1, Map1b, Jmjd1c, Tlk1, Pcdh8, Kcna2, mt-Co1, Adarb1, Sfpq, Foxk1, Atp5me, Camk2a, Nfix, Fus, Elavl3,
Gpr162, Ptma, Apba2, Eif4h, Cfl1, Epha4, Atp1b1, Herc2, Myh10, Gcn1, Nfe2l1, Hpca, Ryr2, Trrap, Foxg1, Tmem63b, Gap43, Dst, Rims1, Smarca2, Ywhag, Vps13d, Adap1, Cbl, Chd3,
Tubb2a, Ubr5, Hnrnpl, Nat8l, Zfp46, Bltp1, Shank1, Prr12, Selenow, Ddx17, Prrc2c, Stx1b, Flna, Kif1b, Cacna1e, Cmtm4, Ephb2, Usp34, Nktr, Trim67, Pip4k2b, Lsm11, Rgs4, Ildr2, Zmat2,
Tnrc18, Mafg, Scn8a, Ttbk1, Clstn3, Tnrc6c, Nbea, Cox4i1, Ewsr1, Arhgap33, Nacc1, Map1a, Nfasc, Tiam1, Cox8a, Tubb2b, Agap1, Nav2, Tenm4, Mast1, Tcf4, Dnajc5, Rpl41, Gpr88, Atrx,
Sdc3, Shank2, Ctbp1, Gabarapl1, Hnrnpu, Scamp5, Cst3, Rab11fip4, Ntng2, Apc, Dot1l, Slc8a2, Gucy1a1, Slc6a17, B3gat1, Dpysl5, Trp53bp1, Arfgef3, Ldlr, Spen, Hdac9, Nova2, Cadm4, Celf1, Dtx4,
App, Camkv, Lmtk2, Tln2, Arid1a, Agrn, Ctnnd2, Gnao1, Trim35, Rrp1, Dpysl3, Ap3d1, Pitpnc1, Gapdh, Dock3, Sort1, Celf2, Wasf3, Klf6, Etv5, Nrcam, Srgap2, Plxna3, Tenm3, Ago2,
Ago1, Usp24, Fdps, Stard4, Ncor2, Ptprd, Ntrk3, Rgma, Gm28438, Srgap1, Spock2, Gm10052, Podxl2, Atxn1, mt-Cytb, Ubap2l, Mdn1, Tspoap1, Chst2, Rpl13, Hnrnpul2, Csmd2, Adgrl1, Ncam1, Mfap3l,
Tnrc6b, Fam219a, Phactr1, Lrp8, Wasf1, Kif1a, Rhobtb2, mt-Co2, Dnmt3a, Atp1a3, Hivep1, Uba52rt, Sptbn1, Shc3, Srcin1, Srcap, Chd5, Met, Fasn, Mvd, Chst11, Birc6, Nptxr, Brsk2, Fabp5,
mt-Atp8, Nav1, Unc13a, Vgf, Mib1, Plxna4, Kmt2b, Ppp1r9b, Tmem178b, Hnrnpa1, Kmt2d, Gramd1b, Akap9, Rab6b, Pclo, Kcnq2, Tbl1x, Dmxl2, Grin1, Hecw1, Satb2, Ice1, Pacs2, Map3k9, Pdap1,
Ptprg, Ptms, Hivep2, Dynll1, mt-Nd4, Tmod2, Psmd2, Mical2, Dpysl2, Dlgap4, Slc6a11, Slc6a1, Ptprf, Cdk5r2, Fat1, Zmat3, Rpl39, Kif3c, Smarcc2, Nlgn2, Slc8a1, Cic, Psap, Sema7a, Midn,
Ank2, Dip2a, Rai1, Apba1, Ttyh3, Plppr4, Rpl31, Nsg1, Ank3, Syngap1, Syp, Hnrnpd, Taf15, Sybu, Dcaf7, Vldlr, AC152063, Gm5641, Mink1, Myo5a, Gm12671, Agpat3, Atn1, Thra, Slc25a3,
Leng8, GM20390, Nsg2, Pkd1, Fscn1, Slc1a2, Glg1, Epha5, Macf1, Thy1, Herc1, Wnk2, Nav3, Clstn1, Ephb6, Zc3h7b, Ep400, Gm10359, Stox2, Pam, Slc4a3, Gm21092, Sh3rf3, Diras2, Nrip1,
Dbn1, Tmsb10, Ndrg3, Gatad2b, Tubb4a, Ubb, Zfp512b, Afap1, Dip2c, St6gal2, Adam11, Tubb5, Bsn, Hip1, Syt1, Dynll2, Sf1, Sema6b, Map2, Sptbn2, Cttnbp2, Kmt2c, Mapk8ip3, Aak1, Rnf187,
Nrp2, Diras1, Calr, Klf13, Hnrnpa2b1, Hnrnpa0, Gm4617, Prrc2a, Spred2, Plxna1, Vat1, Snrnp70, Unc5a, Plxna2, Gm4202, Nrxn1, Tbc1d16, Eif4g3, Adcy1, Kcng1, Adgrb2, Rps29, Nrp1, Ptprs, Cadm3,
R3hdm1, Gucy1b1, Slc17a7, Tulp4, Nisch, Nrxn2, Lrp1, Cds2, Mycbp2, Trank1, Itsn1, Enah, Reln, mt-Nd5, Kalrn, Zbtb20, Calm3, Gas7, Arhgef12, Dync1h1, Setd5, Srrm2, Nr4a3, Erc1, Celsr2,
Camkk2, Stmn3, Huwe1, GM15662, Tenm2, Acly, Gad1, Adam19, Ddx6, Arhgap32, Sv2a, Cacna1b, Spred3, Gabbr1, Abl2, Cdkl5, Sfswap, Atp9a, Shank3, Kcnj3, Sema6c, Ptprj, Pcdh1, Akap6, Trio,
Tmem181b-ps, Odf2, mt-Nd4l, Ube2o, Slc4a4, Bdh1, Bptf, Cacna1a, Hectd4, Agap2, Mapk8ip2, Ap2m1, Cdc42bpb, Sez6l2, Mapt, Atxn2l, Atp2b4, Wdfy3, Prrc2b, Cplx2, L1cam, Mapk6, Ankrd17, Sbf1, Kmt2e,
Atp2b2, Atp13a2, Nwd2, Camk2b, Caln1, Slc6a6, Amph, Eif1, Srebf2, AI593442, Coro1a, Hcfc1, Plxnd1, Mtss2, Kif5a, Thrap3, Pfkp, Sptan1, Fat4, Arhgdia, Ubr4
